# SMAD6

Organism: Homo sapiens
Source: Harmonizome dataset CM4AI KOLF21J CRISPRi Gene Perturbation Atlas
Set type: gene perturbation
Association: gene-gene perturbation associations by differential expression of gene A following perturbation of gene B
Measurement: gene expression by RNA-seq

SMAD family member 6. The protein encoded by this gene belongs to the SMAD family of proteins, which are related to Drosophila 'mothers against decapentaplegic' (Mad) and C. elegans Sma. SMAD proteins are signal transducers and transcriptional modulators that mediate multiple signaling pathways. This protein functions in the negative regulation of BMP and TGF-beta/activin-signalling. Multiple transcript variants have been found for this gene.[provided by RefSeq, Sep 2014] (NCBI Entrez Gene Database, 4091)

Increased expression (208):
CHST5, OPRL1, CFAP119, ALLC, CSMD3, PTPN7, ZNF560, SH2D7, PXT1, APBB1IP, TAPBPL, PCDHGC3, MUC13, ABCC9, CLIP4, MMP20, C10orf105, TMPRSS11F, MSMP, ZNF804B, TDRD9, ART1, COL19A1, SRL, NKAPL,
WDR87, GPR75, USP26, CEMP1, FOXQ1, PRR18, MAP3K7CL, CPLX3, NR1H4, VWA5B2, ROBO4, NR4A3, MPP4, PEX26, OR51T1, CD68, OR51L1, TPSD1, SFTPD, GPR21, HSD3B2, RASSF10, SCGB3A1, PLIN1, KLRK1,
FBXL8, ANKH, KLHL34, SPMIP9, ELOA2, DYNLT4, CCDC190, RTL5, CALHM5, IRAG2, MYH6, KRT80, TMEM270, SMIM31, CIMIP2A, LY6S, ERLN, ADAMTSL4-AS2, LRRC8C-DT, NOTCH2NLB, DEFB109B, TMEM238L, RDH8, GC, DOK2,
DAO, DSG1, IRF5, IZUMO4, LOC390937, SPATA31F3, TBX21, MCEMP1, CBLN2, PTP4A1, RNF183, LRRN4CL, IL16, GDF9, PABPC1L2B, CCR4, GJD4, PGC, P2RY6, NOX1, TAF7L, HUS1B, MAMLD1, ENTPD3, PCDHGA2,
FOXE3, COMP, HELT, CPA2, SLC6A12, C11orf16, STAB1, GNA15, GAB4, C20orf173, HCRT, AQP7, DCN, SMIM23, SLC22A24, SAMD9, TBX1, ORM2, LDLRAD2, KCNA1, TM4SF19, FKBP1C, CNGB1, EVI2A, GALNTL5,
MOBP, CD27, SLC38A3, PRR35, TF, RETN, CRHBP, GPR65, CTSF, NOBOX, PGR, CFH, OR9Q1, MROH2A, ACTR3C, MLC1, MMP10, LRRC74A, SEC31A, TMPRSS12, ADAM29, IFITM10, TAS2R46, MMEL1, TMPRSS13,
ST18, DCAF8L2, AMER2, KRT17, DDX53, NBPF4, NEUROD2, CACNG3, SDSL, DNAJC22, ZNF775, GSDMA, GPRASP2, SDHAF3, TRIM59, SLC26A6, RFFL, PLAAT4, RPS6KA6, NAALADL2, GUCD1, MSANTD1, TBCB, USP51, DEPDC7,
MSRB3, KLF7, E2F8, ANKRD13D, FLVCR2, SBNO1, PPP2CA, PROCA1, LRRC37A, ARHGEF40, HIP1, SSH1, SPDYE3, RBM15, NR4A1, NSUN2, CBY1, FRMD5, CADPS, ITPRID2, MRPL33, FKRP, FLRT3, MND1, MORN3,
FRYL, CSK, CHAC1, SIGMAR1, XKR9, MDFI, CENPN, BCL2L14

Decreased expression (103):
- SHD (Src homology 2 domain containing transforming protein D)
- EDA (ectodysplasin A)
- NKD2 (NKD inhibitor of Wnt signaling pathway 2)
- PLCXD3 (phosphatidylinositol specific phospholipase C X domain containing 3)
- PIRT (phosphoinositide interacting regulator of transient receptor potential channels)
- TPPP (tubulin polymerization promoting protein)
- PCDHGA12 (protocadherin gamma subfamily A, 12)
- SPRR2F (small proline rich protein 2F)
- IL17B (interleukin 17B)
- ANPEP (alanyl aminopeptidase, membrane)
- ANKRD2 (ankyrin repeat domain 2)
- SNTN (sentan, cilia apical structure protein)
- NAT16 (N-acetyltransferase 16 (putative))
- CHAD (chondroadherin)
- OR14A16 (olfactory receptor family 14 subfamily A member 16)
- CLPSL1 (colipase like 1)
- UTP6 (UTP6 small subunit processome component)
- SPHK1 (sphingosine kinase 1)
- FAM3D (FAM3 metabolism regulating signaling molecule D)
- LDHAL6A (lactate dehydrogenase A like 6A)
- SLC6A18 (solute carrier family 6 member 18)
- ZNF492 (zinc finger protein 492)
- HPCAL4 (hippocalcin like 4)
- UCP3 (uncoupling protein 3)
- OVOL1 (ovo like transcriptional repressor 1)
- TMEM196 (transmembrane protein 196)
- TUBB1 (tubulin beta 1 class VI)
- ALG1L2 (ALG1 chitobiosyldiphosphodolichol beta-mannosyltransferase like 2)
- C19orf38 (chromosome 19 open reading frame 38)
- SENP5 (SUMO specific peptidase 5)
- GRIN2C (glutamate ionotropic receptor NMDA type subunit 2C)
- DEFB134 (defensin beta 134)
- UNC93A (unc-93 homolog A)
- POTEI (POTE ankyrin domain family member I)
- S100A14 (S100 calcium binding protein A14)
- CRYBB3 (crystallin beta B3)
- AKR7A3 (aldo-keto reductase family 7 member A3)
- NRIP2 (nuclear receptor interacting protein 2)
- KIF3A (kinesin family member 3A)
- H2BC14 (H2B clustered histone 14)
- KLK7 (kallikrein related peptidase 7)
- CTSO (cathepsin O)
- GLB1L3 (galactosidase beta 1 like 3)
- NTN5 (netrin 5)
- CRNKL1 (crooked neck pre-mRNA splicing factor 1)
- NLRC3 (NLR family CARD domain containing 3)
- NMBR (neuromedin B receptor)
- CCDC83 (coiled-coil domain containing 83)
- SLC7A4 (solute carrier family 7 member 4)
- CARD6 (caspase recruitment domain family member 6)
- ODAD1 (outer dynein arm docking complex subunit 1)
- NGF (nerve growth factor)
- CTSS (cathepsin S)
- ALDH5A1 (aldehyde dehydrogenase 5 family member A1)
- FNDC8 (fibronectin type III domain containing 8)
- MEIS1 (Meis homeobox 1)
- TIMP3 (TIMP metallopeptidase inhibitor 3)
- INTS6 (integrator complex subunit 6)
- ANO1 (anoctamin 1)
- SOX15 (SRY-box transcription factor 15)
- GSDME (gasdermin E)
- RTL8C (retrotransposon Gag like 8C)
- ALG12 (ALG12 alpha-1,6-mannosyltransferase)
- YPEL1 (yippee like 1)
- CCDC85A (coiled-coil domain containing 85A)
- PJA1 (praja ring finger ubiquitin ligase 1)
- KBTBD2 (kelch repeat and BTB domain containing 2)
- GLP1R (glucagon like peptide 1 receptor)
- HSF2 (heat shock transcription factor 2)
- GGT1 (gamma-glutamyltransferase 1)
- GNMT (glycine N-methyltransferase)
- UQCRQ (ubiquinol-cytochrome c reductase complex III subunit VII)
- CDH15 (cadherin 15)
- KLHL13 (kelch like family member 13)
- PLEKHG2 (pleckstrin homology and RhoGEF domain containing G2)
- TP53TG5 (TP53 target 5)
- GTF3C1 (general transcription factor IIIC subunit 1)
- PSMA6 (proteasome 20S subunit alpha 6)
- INTS7 (integrator complex subunit 7)
- ZBTB12 (zinc finger and BTB domain containing 12)
- TMEM108 (transmembrane protein 108)
- MAP3K6 (mitogen-activated protein kinase kinase kinase 6)
- ARHGEF33 (Rho guanine nucleotide exchange factor 33)
- SPAG4 (sperm associated antigen 4)
- CACNA1F (calcium voltage-gated channel subunit alpha1 F)
- AKR1B1 (aldo-keto reductase family 1 member B)
- PEDS1 (plasmanylethanolamine desaturase 1)
- MYO18A (myosin XVIIIA)
- SLC35A1 (solute carrier family 35 member A1)
- TYW5 (tRNA-yW synthesizing protein 5)
- GCSH (glycine cleavage system protein H)
- DYNLT2 (dynein light chain Tctex-type 2)
- IPO9 (importin 9)
- ASIP (agouti signaling protein)
- R3HCC1 (R3H domain and coiled-coil containing 1)
- ACAD9 (acyl-CoA dehydrogenase family member 9)
- MRPL14 (mitochondrial ribosomal protein L14)
- H2BC5 (H2B clustered histone 5)
- GNB5 (G protein subunit beta 5)
- ACAP3 (ArfGAP with coiled-coil, ankyrin repeat and PH domains 3)
- PCNP (PEST proteolytic signal containing nuclear protein)
- DEDD2 (death effector domain containing 2)
- TONSL (tonsoku like, DNA repair protein)
